Stat3Β Suppressor Acute Myeloid GSE118225 1
Mus musculus, Enrichr library RNAseq Automatic GEO Signatures Mouse

Study: GSE118225
Set type: genes differentially expressed between conditions of a GEO RNA-seq study

Up-regulated or higher (250):
4930562C15Rik, A530064D06RIK, Aacs, Abhd5, AC125149.3, AC133103.1, Acaa1a, Acap3, Acox3, Actn1, Adcy10, Agap3, Agpat1, Aldh4a1, Alg2, Alpk1, Anxa2, Ap1m2, Arap1, Arfgap3, Arhgef37, Armh4, Arrb2, Arrdc1, Atg101,
Atg16l2, Atosb, AW146154, Azgp1, B3gnt5, Bahcc1, BC117090, Bcl11a, Bcl2a1d, Bin2, Borcs6, Bsn, C1galt1, C5ar1, Ccdc154, Cd177, Cd84, Cdk2ap2, Cep15, Chil3, Ckap4, Clec4a1, Clec4a3, Clec4b2, Clec5a,
Cln5, Clstn3, Creb3l2, Csf2ra, Csf3r, Cwc22rt3, Cyp2ab1, Cyp4f18, D2hgdh, Ddx3y, Dlgap4, Dnase1l1, Dyrk1b, Edem1, Eepd1, Ehd1, Eif2s3y, Emilin1, Enpp4, Enpp5, Erg, Fam193b, Fbh1, Fcer1g, Fgd4,
Fgl2, Fndc9, Fosl2, Fpr1, Fpr2, Fstl1, Galnt9, Gdpd2, Gjb3, Glipr2, Gm10401, Gm12254, Gm12424, Gm12879, GM14548, Gm14760, Gm21370, Gm45015, Gm5134, Gm8623, Gm9385, Gm9949, Gmppb, Gpr141, Gramd2a,
H2-Eb1, Hacd2, Hdac5, Hdx, Herc2, Hgfac, Hmgn3, Homez, Hpgd, Hyou1, Ibtk, Ifitm6, Ifnlr1, Ifrd1, Ift172, Il13ra1, Il18r1, IL1F9, Il4i1, Ilk, Ipo13, Irf2, Itgax, Itsn1, Kbtbd11,
Kcnk6, Klra2, Klrd1, Lasp1, Ldlrad3, Leng9, Lmo4, Lrrc45, Lsp1, Lyz1, Lyz2, Mafg, Manf, Mansc1, Map2k1, Mapk13, Mapk1ip1, Marveld1, Lpcat4, Mcemp1, Mecom, Mettl8, Mfsd12, Mgam, Mib2,
Mmp8, Mocos, Mrgpra2a, Mrgpra2b, Ms4a6d, Msr1, Mtmr4, Mtus2, Myadm, Naaa, Naip5, Nat8l, Ndrg1, Nfam1, Niban1, Nrp2, Ocel1, Orm1, Ovol1, Pafah2, Pard6b, Pik3r5, Pirb, Plbd1, Plekhg1,
Polr1g, Ppm1m, Pram1, Psma8, Ptgir, Ptpn6, Pura, Rasgrp3, Rasgrp4, Rgs3, RP23-44P12.8, Samhd1, Scnn1a, Sell, Serpinb10, Sh2d1b1, Sik1, Sirpa, Sirpb1a, Sirpb1b, Sirpb1c, Sirpd, Slc13a3, Slc16a7, Slc25a38,
Slc26a11, Slc45a4, Slc68a1, Slco4c1, Slfn1, Slfn4, Smim3, Smpdl3a, Snrk, Sp140l1, Spr-ps1, St3gal2, Stfa2, Stfa2l1, Stk25, Stx16, Syvn1, Tarm1, Tbc1d10c, Tcp11l2, Tfcp2, Tlr7, Tmem120b, Tmem150b, Tmem50b,
Tnfrsf21, Tpcn2, Tra2a, Trem3, Trim66, Tspan18, Uap1, Ubald1, Uty, Vasp, Vsir, Wdfy3, Wfdc21, Wfs1, Ypel3, Ywhah, Zbtb2, Zc3h12d, Zfp583, Zfp708, Zfp759, Zfp94, Zfp950, Zfp968, Zw10

Down-regulated or lower (250):
Aspa, Lpar2, Zfp91, Vamp1, H2ac7, Pou2f1, Sgo2a, Aldh1a3, Cdc25c, Gaa, Gm20605, Ahcyl, Zfp820, Amot, Gm21769, Asic3, Smpd4, Nrarp, Sos2, Prg2, Cited4, H4c16, Kif18a, Hic2, Smc5,
Cit, Tmem267, Arhgef17, Fech, Aars1, Acsm3, RP23-296K6.1, Socs1, Ect2, Lif, Nectin2, Cdc20, Hspa2, Atxn1l, Cyth3, Troap, Aurkb, Hnrnpdl, Smo, Epn2, Ca5b, Rbp4, Fbxl9, Gm20422, Gm13436,
Arc, Taf9b, Cd302, Prr11, Glb1, Gm15429, Nup210, Upk1a, Rhobtb1, Iws1, Zfp268, Erbin, Hmga1, Cenpb, Kif18b, Rnf223, Prdm4, Nucb1, Kif4, Hspa1a, Nek2, Miip, Rtl6, Smc2, Gm10557,
Spag4, Wdr76, Armcx4, Lin28b, Mafb, Cdk1, Nomo1, Gm2541, Plekhg4, Stk32c, Scarf2, Pole, R3hcc1, Tsc1, H1f6, Zbtb22, Dlgap5, Phactr1, H4c9, Spag5, Slc9a5, Dab2ip, H2bc22, Gm8862, Top3a,
Rab11fip2, Rnf217, Cep89, Mical3, Blm, Rwdd3, Odc1, Msl3l2, Gm4294, Cox10, Ccnb1, Hspa1l, Pfkm, Tmem9, Nr1d2, Def8, Mtmr2, Ahcy, Plk4, Prkag3, Vat1, Mdga1, Topbp1, Atad5, Hcfc1,
Plk-ps1, Ddx4, Tbx2, Myh11, Pbx3, Nmnat3, Pkn2, Rad21, Cenpv, Zkscan17, Ddx19b, Rims3, Arl2bp, Apol7e, Gtf2ird1, Egr3, Arfgef3, Slc25a29, Zfp157, Usp11, Gimap9, H1f0, Zfp68, Naaladl1, Kif7,
Srebf1, Pramel4, Slc4a7, Tsc22d1, Cd46, Crtam, Acer2, Capn9, Hspa1b, Gper1, Eif2ak2, Ccdc150, Pdik1l, Zmym3, Gxylt1, Incenp, Sox12, Nup98, Ssc5d, Pdgfrb, Fan1, Zfp979, Fkbp11, Tgm1, Emid1,
Col19a1, Erdr1x, Tnpo1, Msi2, Gm6316, Angpt2, Nucks1, Bambi, Cfap53, Abi2, Ca13, Cpt1c, Zkscan5, Fam204a, Cux1, Cyp46a1, Cimip3, Cgnl1, Kifc1, H3c6, H2ac6, Zcchc3, Rasgrf2, Dbf4, Eif2s3x,
Gm10382, Podxl2, Egr1, Kdm6a, Slc6a8, Pcdh10, Aldh5a1, Ephx1, Tubb2a, Gm13453, Slc35d3, Sccpdh, H2bc23, Tdg-ps2, Cxcr4, H4c12, Zfta, Prickle1, Tfr2, Mtfr2, Ulk4, Krt10, Zc3hav1l, Zfp280d, Trmt6,
Rsrc1, Akap19, Ptgs2, Egr2, Ahctf1, Gm16433, Atp2a1, Hycc2, Clic4, Tet1, Gm20379, Ralgps2, Rabl3, Ska3, Unc5d, Rbbp6, Flywch2, Cbr3, 6820431F20Rik, H4c11, Nhlrc2, Dgke, Gm17137, Scd2, H4c18
